# BRD-K82729862

Organism: Homo sapiens
Source: Harmonizome dataset LINCS L1000 CMAP Chemical Perturbation Consensus Signatures
Set type: small molecule perturbation
Association: gene-small molecule associations by differential expression of gene following small molecule perturbation
Measurement: gene expression by L1000 assay

Increased expression (217):
CREG1, MAPK1, TERF2IP, GABARAPL2, MGST3, UFD1, AOC2, MAP1LC3B, USP15, HEXIM1, ATP5F1B, CRKL, NXPH4, ARHGAP25, IFT27, RNF114, RIOK2, GCG, ATP1B3, KCNN3, RNF11, CAB39, ITM2C, CD164, CCDC15,
NEMP1, TSPAN7, ABHD3, KCTD5, IFT20, MPC2, ST13, POLB, EDN3, KHDC4, PSMC2, FGD6, SRP14, DRC9, ATP1B2, RFC1, SOSTDC1, ALAS1, MPC1, NECAP1, RINT1, UTP6, SNIP1, POLR2C, GALNS,
SH2B3, CIITA, CYTH1, ZFP36L2, ZNF394, OGA, COX8A, SNAP29, ZNF280A, MLF1, DAP3, DHX29, ABHD5, ATP6V0C, TOB1, CNNM4, TENT5A, HLA-DOA, ATP6V1E1, ADAMTS12, AHDC1, ZNF10, RAMP1, LLGL2, XPNPEP3,
GCK, ZNF207, SLBP, ING1, NEU3, C1QB, ADTRP, HDAC1, MAP2K3, AGRP, DCAF6, DLX2, LHFPL2, NTNG1, LDB1, TOR1B, KIN, BNIP3, SLC25A20, ALDH2, ARL3, TEX15, PIAS1, A2M, DPF3,
ELOA, CALU, FYB1, CA7, SNX3, TOP1, ITM2A, TPST1, PIK3R3, NOSIP, TMEM59, GNA11, EOLA1, MARCHF3, PADI2, GALR3, ECE2, KDM3A, MAPKAPK5-AS1, GCC1, STAB2, FIG4, CEP104, NKRF, COX4I1,
GDF9, SUPT4H1, CYBRD1, IPPK, HBEGF, LEMD3, DNAJA1, SNRNP25, EXO1, ECI2, CHCHD7, STXBP1, RSRP1, IDI1, SLC9A1, AHCTF1, PSME4, ZNHIT1, RMND5A, PPP2R5D, MKNK1, ZW10, ATG4A, CPM, MAGEB2,
LILRB5, UBB, ZNF331, SDF2, TAF7, SPINK2, SNX2, ACTL8, MAP2K1, NECAP2, PUM1, TFRC, ATXN7L3B, LGMN, CRELD1, PRDX1, NUMB, EOLA2, PSMD12, FUBP1, AHSA1, NTAN1, UBR2, FAM53C, SOD1,
UQCRH, KIRREL1, NFS1, SPIB, ARSF, ASB7, RIOK3, CROCCP2, USP36, SCN4A, LYST, CNOT1, BANP, ZCCHC2, PPP2R5A, HAND2-AS1, STX12, SLC25A40, CHUK, UBR7, GABRB1, AVPR2, MYL4, GRHPR, ZNF235,
SAFB2, DNAH9, GAL, ZER1, TBC1D15, MAGT1, YRDC, EIF2B1, CACYBP, GRIN2C, RHCE, GRAMD1C, POLR2L, PDE6D, RANBP10, FCER1G, SPAG9

Decreased expression (206):
ARHGAP1 RMND5B RBM6 PLXNB1 S100A2 CTCF GSDME C1orf56 DKK4 PPL OGFOD3 PEX10 RABGGTA MMP24 TRIP10 TNFRSF14 SEH1L TTC9 GPAA1 FHIP2B AP1G2 BAZ2B ZBTB22 RBM15B MYBBP1A
KRT14 FAAP100 WDR43 JADE2 KHNYN POLR3C F7 VGLL3 SGSM2 NCBP3 PAOX SLAMF7 CYREN WFDC2 POMT2 KCNK15 PGGHG PTPN9 NUCKS1 CFB ZNF33B NNMT WDR6 SLC34A2 KRT17
APOBEC3F AMOTL2 LOXL1 MAN2C1 IGF1R OPA3 TNIP3 MUC1 DHRS12 THOC6 CENPB IL13 TAX1BP3 CEACAM5 SMYD5 PTPN6 PLEKHA6 TRIP6 SMARCA4 CTBP1 RNF126P1 INO80B TGFB1I1 TP53 FFAR2
PFAS ZNF587 INPP4B SLC12A8 EPS8L2 GRM8 CSTPP1 NSMAF WARS2 WDR13 HACL2 ZNF358 FGF20 GPX2 WSB1 DMC1 MUC16 SUPT20H WDR18 LILRA1 YJU2 UBOX5 TLK1 SH2B2 RNF220
NSD1 C14orf93 AVEN SFN IL4 CHD3 TECPR2 KAT5 SARS2 AMIGO2 GTF3C5 SLC35C1 SDC1 HKDC1 PCIF1 B4GALT7 ADH7 MUC4 ALDH3A1 MTMR2 ENTPD6 RPH3A SMAD2 DNAJC17 DDX54
NAA80 PDXK SPOUT1 PCNX1 TLCD3A ELF3 APBA3 COL16A1 FAT2 APOBEC3A DMAC2 URM1 TASP1 FLOT1 IL20RA BABAM2 SLC41A3 P3H3 ZNF208 PEA15 PHLDA3 SETDB1 TANC2 FMNL1 PPP1R26
PKN1 PTPRU AP5S1 PSG1 UTS2 AHNAK2 KRT4 NECTIN1 MRPL28 EPHA1 CACFD1 TIMM9 STATH NBN SLC4A7 TCF3 LRRC61 LCMT2 CIZ1 POLL PTGIS PDE1A LTBP2 FSTL3 TBC1D16
NACC2 TMEM185B MICALL1 SPRR3 THEM6 SINHCAF RBMX EOGT DBN1 E2F3 ARAF PPP4R1 KRT6A ABCA4 HCFC1R1 HEATR6 SCRIB SOX12 ENC1 TRIM29 KRT8 ATIC DOCK6 HCG9 FHL2
TMBIM4 CCDC102B PDGFA IER3 TBC1D2 ACP2
